Gene set: GSE160246_2_v_7_cpeb4_mouse
Species: Mus musculus (genes given as human orthologs)
Database: Harmonizome dataset RummaGEO Gene Perturbation Signatures
Description: wt strain background mixed c57bl/6j 129 /variation wild type sex male biological replicate cage bone marrow derived macrophages (bmdms) stimulated lps time barcode bmdms vs ko 3h strain background mixed c57bl/6j 129 /variation cpeb4 sex male biological replicate cage bone marrow derived macrophages (bmdms) stimulated lps time barcode bmdms (RummaGEO, )
Study: GSE160246
Link: https://rummageo.com/term-search?q=GSE160246
Set type: gene perturbation
Association: gene-gene perturbation associations by differential expression of genes across RNA-seq samples from NCBI GEO
Measurement: gene expression by RNA-seq

Decreased expression (12):
PLPPR3 SERINC3 TM7SF2 MAPK8IP1 APOE SMCO3 FOLR2 CSTPP1 BARX2 TCN2 PKIG TP53RK
